Gene set: BRD-K03557653_-666_A375_6.0_h_10.0_um
Species: Homo sapiens
Database: Harmonizome dataset LINCS L1000 CMAP Signatures of Differentially Expressed Genes for Small Molecules
Set type: small molecule perturbation
Association: gene-small molecule associations by differential expression of gene following small molecule perturbation
Measurement: gene expression by L1000 assay

Increased expression (40):
MAOA, ICAM2, SEC22B, SEMA3C, STC1, HSPA1A, ACAA2, SLC38A1, HSPH1, IER5, UCP2, EPHX1, CHI3L1, PLA2G2A, STS, 1060P11.3, HSPA6, BAG3, RGCC, HSPA2, FIS1, TXNRD1, TIMM17B, HNRNPH1, HMOX1,
SLC48A1, CELF2, SLC2A3, SQSTM1, ME1, DENND1B, ANKRD36B, NTRK2, H2BC8, NQO1, CCDC86, TMEM97, CSRP1, BMP7, CEP68

Decreased expression (38):
- ALDH1A3 (aldehyde dehydrogenase 1 family member A3)
- ASPH (aspartate beta-hydroxylase)
- CAMK2N1 (calcium/calmodulin dependent protein kinase II inhibitor 1)
- CCNF (cyclin F)
- CD24 (CD24 molecule)
- CD9 (CD9 molecule)
- CEACAM1 (CEA cell adhesion molecule 1)
- CEMIP2 (cell migration inducing hyaluronidase 2)
- CNN3 (calponin 3)
- CXCL13 (C-X-C motif chemokine ligand 13)
- CXCL14 (C-X-C motif chemokine ligand 14)
- DDIT4 (DNA damage inducible transcript 4)
- DNTTIP2 (deoxynucleotidyltransferase terminal interacting protein 2)
- DSP (desmoplakin)
- GBP1 (guanylate binding protein 1)
- HEXIM1 (HEXIM P-TEFb complex subunit 1)
- IER2 (immediate early response 2)
- IER3 (immediate early response 3)
- IGF2BP3 (insulin like growth factor 2 mRNA binding protein 3)
- IGFBP3 (insulin like growth factor binding protein 3)
- ITGA6 (integrin subunit alpha 6)
- KIF20A (kinesin family member 20A)
- LOX (lysyl oxidase)
- MARCKSL1 (MARCKS like 1)
- MTCL1 (microtubule crosslinking factor 1)
- NT5DC2 (5'-nucleotidase domain containing 2)
- NTS (neurotensin)
- PEG10 (paternally expressed 10)
- PLCB3 (phospholipase C beta 3)
- S100A10 (S100 calcium binding protein A10)
- SOX9 (SRY-box transcription factor 9)
- SPARC (secreted protein acidic and cysteine rich)
- SRC (SRC proto-oncogene, non-receptor tyrosine kinase)
- SRSF6 (serine and arginine rich splicing factor 6)
- TACSTD2 (tumor associated calcium signal transducer 2)
- THBS1 (thrombospondin 1)
- TIPARP (TCDD inducible poly(ADP-ribose) polymerase)
- TNC (tenascin C)
